# Structures Uga Redefinition Selenoprotein GSE102890 1

Organism: Mus musculus
Source: Enrichr library RNAseq Automatic GEO Signatures Mouse
Set type: genes differentially expressed between conditions of a GEO RNA-seq study

Up-regulated or higher (250):
1700010I14Rik, 6430548M08Rik, Aacs, Acsl3, Actr1a, Afg1l, Ahsa1, Ahsa2, AI661453, Alg12, Alpl, Anp32e, Apba3, Apoc2, Arl6ip5, Atp2b2, Bmal1, Borcs8, Bpnt1, Btnl12, Cacybp, Cad, Calm1, Caln1, Calr,
Canx, Cav1, Cct3, Celsr1, Ces1b, Chordc1, Cnih1, Cnot8, Copz2, Cpox, Creld1, Creld2, Cry1, Cstpp1, Cuta, Cutal, Cyp2d40, Cyp51, Dapk2, Ddhd1, Depdc7, Desi2, Dhcr7, Dhx29, Dhx37,
Dnaaf9, Dnajb11, Dnajb2, Dynll1, Ebp, Eef2k, Eef2kmt, Elovl1, Elovl3, Elovl6, Elp6, Ergic1, Exog, Fam110a, Fam222a, Fam47e, Fam50a, Fasn, Fbl, Fdft1, Fdps, Fkbp4, Fsbp, Gca, Gfod1,
Gga2, Ggcx, Gm12622, Gm14443, Gm29199, GM43738, Gm6210, Gm6576, Gm8941, H3c14, Hdgf, Hes6, Hmgcr, Hsp90aa1, Hsp90b1, Hspa4l, Hspa5, Hspa8, Hspe1, Hyou1, Hypk, Idi1, Igsf23, Il13ra2, Impdh2-ps,
Insc, Ints10, Ints13, Ints2, Ints3, Jagn1, Kmt5a, Kpnb1, Ldlr, Lingo4, Litaf, Loxl4, Lrfn3, Lrrc28, Lrrc58, Lss, Mad1l1, Magt1, Mal2, Manf, Marveld1, Mavs, Mcfd2, Mlec, Mmaa,
Mmp19, Mup-ps20, Mup16, Mup4, Mvd, Nat8f5, Nat8f6, Nbeal2, Ncbp2, Nfil3, Nop16, Npas2, Nthl1, Nup62, Nutf2-ps1, Or5m9, Ormdl3, Osgin1, P4ha2, Paip2b, Palld, Pam16, Pbdc1, Pcsk9, Pdia3,
Pdia4, Per2, Pfkfb1, Pip4k2b, Pip4p1, Plod3, Pmvk, Poglut3, Polr3g, Polr3k, Ppa1, Ppard, Ppid, Ppp1r14a, Prdm10, Preb, Prmt1, Prpf31, Pter, Ptk2, Ptma, Pxdc1, R3hcc1l, Rabif, Rad51c,
Ran, Ranbp1, Rangrf, Raph1, Rassf6, Rbm45, Rorc, RP23-316L10.2, Rpia, Rpl27, Sae1, Samd15, Sdf2l1, Sec11a, Sel1l, Septin11, Septin9, Six5, Slc11a2, Slc16a1, Slc17a3, Slc17a9, Slc1a4, Slc30a1, Slc35b1,
Slc41a2, Smarca4, Smyd2, Snap23, Acat2, Sqle, Srebf1, Srm, Srpk1, Srrt, St3gal1, Stim2, Stip1, Stxbp4, Svip, Synm, Syvn1, Taf12, Taldo1, Tbl2, Tdrkh, Thoc5, Tmed3, Tmed9, Tmem214,
Tmem33, Tmem97, Tspan4, Ttc23, Tubb2a, Twnk, U2af1, Uba5, Ube2f, Ube2l3, Ubxn4, Ulk4, Umps, Uxs1, Vdac3-ps1, Wars1, Wee1, Wrap73, Ybx1, Zbtb40, Zc3h11a, Zfhx3, Zfp993, Zfyve1, Zhx2

Down-regulated or lower (250):
Sort1 Mafb Arl6 Smpdl3a Cyp2g1 Tmtc2 Dip2a Smg9 Rnf4 Ppp2r2d Ccdc61 Klf2 Zbtb49 Ubn1 Fbxo31 Rbms1 Srrm4 Rwdd2b Eml2 Bclaf1 Rab43 Gstm2-ps1 Pnpla2 Nt5dc3 5730455P16Rik
Zfp189 Zfp568 Ugt3a1 Mrnip Zer1 Ctdspl2 Pla2g12a Eif4ebp2 Pptc7 Rdh9 Asxl2 Cyp2d11 Heca Trmt9b Unc93a Casp6 Tmem87b Herc3 Cdk12 Kat2b Fbxo21 Zfp790 Gm8783 Cdca4 Spag9
Tdo2 Myo18a Ube3b Nr1d2 Plekha6 Tmem181b-ps Usp36 Pla2g7 Mfsd2a Trp53i11 Slc7a2 Zbtb11 Fbxl9 Pdpr Rbl2 Zfp292 Gcc1 Uox AIM1 Cc2d2a N4bp2 Atm Wdtc1 Nrarp Setx
Abtb1 Sds Slc35f5 Sbf2 AW549877 Cul9 Dhfr Elmo1 Vasn Itga8 Ccdc9 Mtdh Unc93a2 Bag4 Pcmtd2 5031439G07Rik Nr1h2 Gm14410 Pcf11 Trnt1 Mia2 Retreg1 Clmn Mylip Dusp1
Gm8818 Marchf6 Pir Tm4sf1 Cyp3a57 Mgrn1 Mon2 Trio Pvr Ip6k1 Ppp1r10 Fbxo9 Pdcd7 Herpud2 RP23-234F23.1 Cdk5rap2 Slc25a32 Kif1b Gm15801 Gm16415 Tob1 Pbrm1 Glns-ps1 Glcci1 Man2b1
Ripk2 Dyrk2 Naga Rad54l2 Amdhd1 Abcg5 Cdo1 Selenop Pcbp4 Hal Rbm3 Abca6 Abcg8 Slc38a2 Slc25a22 Accs Dock4 Cdk13 Ranbp10 Reps1 Brd2 Lxn Polg Cpt1a Gnpda2
Gch1 Agtr1a Sik3 Mov10 Pcnt Lrit1 Sun2 Wdr93 Hoga1 Gskip Selenoo Ptprs Hamp Phf12 Arhgef26 Kdm5a Narf Ralgps2 Gm21399 Cyp2d34 Cep295 Atg2a Phpt1 Asap2 Senp5
Spty2d1 Ercc2 Parp10 Tbc1d16 Sp5 Klhl11 Haus4 Gadd45gip1 Klf1 Scyl3 Gabarapl1 Bfar Soat2 Gpcpd1 Pde4d Sprtn Inafm1 Gpd1 Apoa5 Xrn2 Pik3ap1 Crot Pcif1 Mapkbp1 Inpp5k
Vps13b Ifngr2 Hdac6 Pcdh1 Calcoco1 Pim3 Slc25a48 Crbn Cyp2a22 Prpsap1 Ell2 Syt1 Hgf Lrit2 Flvcr2 Adnp H2-T11-ps Arl2bp Elf2 Inhbb Ypel3 Zfp467 Caprin2 Polr3f Hacl2
Sephs1 Hook2 Tenm3 Rb1cc1 Med16 Mapk8 Hmgxb3 Lhpp Vcp-rs Ctps2 Oga Tmco4 Cramp1 Tob2 Parp4 Klf9 Adcy9 Zkscan17 Erf Klf3 Hapstr1 Ndfip1 Ktn1 Ldlrad4 Slc8b1

Study: GSE102890
